diflunisal-4794
Homo sapiens, Harmonizome dataset CMAP Signatures of Differentially Expressed Genes for Small Molecules

Set type: small molecule perturbation
Association: gene-small molecule associations by differential expression of gene following small molecule perturbation
Measurement: gene expression by microarray

Increased expression (100):
GIT2, SMAD5, NF1, PIGN, COBLL1, ZNF532, SNX1, HOXC5, BEX4, LRRC14, C1orf56, NOL12, MCAM, HERC4, SPOCK2, ACOX1, EXOC5, CAMK4, SRSF1, MCL1, MAP3K8, PTPN12, ADAM22, ZNF24, GNA15,
UBA6, MAP3K1, SCAMP1, SLC35F5, MC3R, RGS20, H2AZ2, BRINP2, PTBP3, CYP26A1, MAP3K2, COL1A1, TRDMT1, CHD1L, IKZF5, OSGIN2, BTG3, CREBZF, POMT2, NOTCH2, BMP4, AGMAT, RIPK4, FGF1, GNA14,
RARG, ASAP3, DNAJB12, FZD1, SSX2IP, PMAIP1, FGF13, FOXD1, GGT1, MDM2, TRPM8, MTM1, FAS, CACNA1H, PAPPA2, ZNF675, COL9A3, RALB, OASL, ZNF10, RABEP1, CAPRIN1, NUMA1, ATP6V1A, H4C8,
NUP88, WDTC1, SCARB1, ICOSLG, EPHA1, DUSP4, VAV1, DNAJC24, SLCO4C1, PLK3, LINC03124, BTRC, SH3BP2, RNF146, PLAGL1, KLHL20, PLSCR1, KIAA0753, BLTP3B, TCP11L1, SOD2, FH, SPEG, POT1, TBL1XR1

Decreased expression (97):
ALG12 TRIM25 ZNF282 GPC3 MACO1 DNAJB2 FBXL6 LIF OR7E156P PADI1 CTDP1 CNGB3 SPINK5 HHAT IL4R SLC67A1-AS PCOTH LONRF3 VLDLR PNPLA6 H4C4 GADD45G ZNF767P IQSEC2 CD79B
ZNF205 CTSK SCGB2A2 ATAT1 C22orf46P KRT31 ZNF134 EXO5 ITGA3 PITPNM1 SPACA9 TDRD12 NOS1AP MC1R TSGA10 IQCC CLDN9 DDIT3 PLD2 EGFL7 MAP2 RAB3IL1 CHRNA10 CLEC16A DTX2
TBC1D19 WDR19 B4GALT2 GPRASP1 FANCE ZNF747 EXD3 PCDHGA10 LOC257152 STEAP4 ITGA5 PRF1 CNN2 BLNK MED15 H2BC11 NSD1 MMP9 TENT5C RUFY2 MTERF4 CENPO TMEM53 BFSP1 GUCY1B2
SLC8B1 USP20 SLC12A8 KIF13A WDR7 PRKX IFIT1 TNFRSF11A APOC4 PAIP2B GINS4 GRB7 ZNF652 VASH2 HIVEP3 CDK3 HSPA2 GSTA4 H2BC10 TBC1D17 KMT5A FBXO2
